LJP005 HCC515 24H-pelitinib-0.37
Homo sapiens, Enrichr library LINCS L1000 Chem Pert

Set type: genes differentially expressed after treatment with a drug or compound
Resource: https://clue.io/

Up-regulated or higher (77):
AARS1, ABCC5, ADGRG1, AKR1A1, AKR1C2, ALDH2, ANXA4, ASNS, ASS1, ATF4, ATP2B1, ATP6V1D, C6orf62, CA12, CAPN1, CARS1, CBS, CCPG1, CFB, CHAC1, CST1, CYP4B1, DEFB1, DSTN, EIF4EBP1,
EPHX1, FTH1, GAS6, GLUL, GOT1, GPX2, H2BC5, HMOX1, HTATIP2, IFI27, IRF9, ISG15, LCN2, MME, MMP1, MMP3, MTSS1, MUC1, MYO1D, NUPR1, PCK2, PDZK1, PIK3C2B, PLD3, PLXNB2,
PSAT1, RABAC1, SARS1, SCNN1A, SEL1L3, SELENOP, SERPINA1, SHMT2, SLC1A1, SLC38A1, SLC7A11, SLC7A7, SNHG32, SPINK1, SULT1C2, TNFAIP2, TNNT1, TP53I3, TPP1, TSC22D3, TSPAN1, UCP2, VAT1, VDAC1, WFDC2,
YARS1, ZNF91

Down-regulated or lower (115):
AKAP12, ALDH1A3, ANP32E, APOBEC3B, ASF1B, ASPM, ATAD2, BIRC5, BTG3, BUB1, CADM1, CCL2, CCNA2, CCNE2, CD44, CDC25A, CDC45, CDC6, CDK1, CEACAM1, CENPU, CEP55, COCH, COL1A2, CSGALNACT1,
CTNNAL1, DHFR, DTL, DUSP4, DUSP5, DUSP6, ELOVL5, EZH2, FABP7, FANCI, FEN1, FOSL1, GAL, GATA3, GINS1, GINS2, GNG11, H2AX, H2AZ1, H4C3, HELLS, HHEX, HJURP, HMGB2, HOPX,
IARS2, IL13RA2, ITM2A, KIF11, KIF18B, LIF, LIG1, LMNB1, LUM, MAD2L1, MCAM, MCM10, MCM2, MCM3, MCM4, MCM5, MCM6, MCM7, MELK, MSH6, MYC, NCAPG2, ORC6, PAICS, PCLAF,
PCNA, PDE4B, PHLDA2, PLAT, PLOD2, PRC1, PTMA, RAD51AP1, RFC3, RFC5, RRM1, RRM2, S100B, SFRP1, SHCBP1, SMC4, SPARC, SRSF7, STMN1, SUV39H1, SYNM, TBC1D4, TFAP2B, TFPI2, TIMELESS,
TM4SF1, TMEM158, TNC, TOP2A, TRIP13, TSPAN13, TTK, TUBB4B, TYMS, UGCG, VIM, VRK1, WWTR1, YKT6, ZWINT
